Organism: Homo sapiens
Source: Harmonizome dataset CM4AI KOLF21J CRISPRi Gene Perturbation Atlas
Set type: gene perturbation
Association: gene-gene perturbation associations by differential expression of gene A following perturbation of gene B
Measurement: gene expression by RNA-seq

Increased expression (239):
PLVAP SLC25A41 TMEM191B SKOR1 LRRC55 DSG3 FETUB OLIG3 LRG1 TUBB8 TAL2 ADTRP GRXCR2 SLCO1B3 GPR75 SIX2 HLF SLC6A19 SPOCK2 CX3CL1 FABP1 MGAM2 OR2B6 ALPK2 TNIP3
AVP BMP3 BMP5 THSD1 KLLN AIPL1 ABCA6 HES2 ZNF804A SLC10A5 B3GNT6 PTK6 REN C11orf87 OTUD6A GNAT3 CLEC5A OCSTAMP CX3CR1 CCDC42 HBZ CRYGN ERAP2 SPATA31F3 MT3
PTH1R GBP3 TAS2R60 TRAPPC3L CEACAM7 SPATA25 HTR3C GATA4 MS4A5 GNGT2 PHF24 TMEM278 SMIM31 SEPTIN12 JAML CPHXL2 CCN3 CCDC9B STING1 CAVIN2 MAP3K20 LTB PXDC1 SCN10A IFIT2
DTHD1 OAS1 PCDHA7 ACTL10 IZUMO4 CD300E TBX20 HBA2 GOLGA6L4 OR51B5 SHC4 TAS1R1 CCR9 KCNT1 C1QTNF2 C1QL3 GZMM TLR4 C1orf162 TACSTD2 TAS2R5 PRSS21 NANOGNB PATE4 C8orf89
NGB EGR3 CLPS UTS2B KPNA7 TF SCGB1A1 PRSS57 CALML5 RUFY4 AGR2 AGR3 TBC1D28 PCDHGB1 P2RX2 SERPINA5 LCN9 ANKRD60 CAMK2A SERPINB10 ADGRA1 DQX1 CALHM1 CSTA SERINC4
SUPT20HL1 ALDH3B2 RGS11 DRD5 LMOD3 COX7B2 SUN3 ZGLP1 EFCAB12 KCTD4 HLA-DMB ASCL3 HPGDS OR6V1 SFTA2 STRC DLL4 GHRH PITX3 GOLGA8T SIDT1 CFI ANXA2R PPP1R3G LDLRAD1
ZPLD1 SCNN1D VTCN1 NR5A1 GPR62 CLEC4A DCT TRIM7 NPAS4 LRRC74A SLC25A31 GREM1 MYLK2 HMGB4 FAM81B HYPK CBFB PPP1CC LRRC4C PCDHB16 TRDN APOM ARHGEF2 HINT2 DRICH1
MTTP KCNA3 STYK1 SLC44A4 SPMIP4 TTLL2 PTCH1 SLC25A28 MMP16 COX16 MRFAP1L2 TLE3 ANXA9 ITFG2 RNF138 SUGCT NRIP2 RASL12 OAZ2 AHNAK TK1 CACTIN SLC2A9 CD19 METTL8
HACL1 ACD EEF1B2 TNFRSF10D SLC4A11 SLC35G1 NYX KNDC1 ITPRID1 AMH NXPH3 ADAMTS16 GUCY2C GPA33 CDK6 PARD6A SLC12A2 CDYL SELENOO RAB27B PIK3C3 BCR SMYD4 SMAD2 UBAP1
CPNE2 MAP7D2 PLPP7 SREBF2 PROSER2 FA2H LRCH1 MGA SCHIP1 ZNF592 RGPD1 TIMM17B FOXA3 P4HB

Decreased expression (111):
- F5 (coagulation factor V)
- WFDC8 (WAP four-disulfide core domain 8)
- ELAPOR1 (endosome-lysosome associated apoptosis and autophagy regulator 1)
- OSGIN1 (oxidative stress induced growth inhibitor 1)
- EXTL1 (exostosin like glycosyltransferase 1)
- KCNK2 (potassium two pore domain channel subfamily K member 2)
- COL11A2 (collagen type XI alpha 2 chain)
- MYL7 (myosin light chain 7)
- ROBO4 (roundabout guidance receptor 4)
- ARHGEF15 (Rho guanine nucleotide exchange factor 15)
- RAPSN (receptor associated protein of the synapse)
- PGM5 (phosphoglucomutase 5)
- GSG1 (germ cell associated 1)
- PLCZ1 (phospholipase C zeta 1)
- ANO3 (anoctamin 3)
- GMNC (geminin coiled-coil domain containing)
- GGN (gametogenetin)
- PNLDC1 (PARN like ribonuclease domain containing exonuclease 1)
- ADAM7 (ADAM metallopeptidase domain 7)
- HORMAD2 (HORMA domain containing 2)
- EDAR (ectodysplasin A receptor)
- OR4D1 (olfactory receptor family 4 subfamily D member 1)
- TAMALIN (trafficking regulator and scaffold protein tamalin)
- MAS1 (MAS1 proto-oncogene, G protein-coupled receptor)
- CITED1 (Cbp/p300 interacting transactivator with ED-rich tail 1)
- CEND1 (cell cycle exit and neuronal differentiation 1)
- NPIPA6 (nuclear pore complex interacting protein family, member A6)
- STYXL2 (serine/threonine/tyrosine interacting like 2)
- MYBPHL (myosin binding protein H like)
- TLR7 (toll like receptor 7)
- ALDH3B1 (aldehyde dehydrogenase 3 family member B1)
- DNAAF1 (dynein axonemal assembly factor 1)
- ENTPD3 (ectonucleoside triphosphate diphosphohydrolase 3)
- TNFSF9 (TNF superfamily member 9)
- ATAD3C (ATPase family AAA domain containing 3C)
- RBPJL (recombination signal binding protein for immunoglobulin kappa J region like)
- ZDHHC11 (zDHHC palmitoyltransferase 11)
- CPT1B (carnitine palmitoyltransferase 1B)
- SCD5 (stearoyl-CoA desaturase 5)
- PRR13 (proline rich 13)
- INAFM1 (InaF motif containing 1)
- AIFM2 (AIF family member 2, ferroptosis suppressor)
- NDUFB5 (NADH:ubiquinone oxidoreductase subunit B5)
- MGAM (maltase-glucoamylase)
- ZNF540 (zinc finger protein 540)
- ADCY4 (adenylate cyclase 4)
- MYO7A (myosin VIIA)
- CSF1 (colony stimulating factor 1)
- ZNF22 (zinc finger protein 22)
- STAT6 (signal transducer and activator of transcription 6)
- TRIM28 (tripartite motif containing 28)
- PCDHA10 (protocadherin alpha 10)
- KLHL20 (kelch like family member 20)
- DSG2 (desmoglein 2)
- ATP5F1D (ATP synthase F1 subunit delta)
- SLC22A23 (solute carrier family 22 member 23)
- SNX32 (sorting nexin 32)
- ZNF845 (zinc finger protein 845)
- PLAC9 (placenta associated 9)
- ARL14EP (ARF like GTPase 14 effector protein)
- BEX2 (brain expressed X-linked 2)
- ZFAND1 (zinc finger AN1-type containing 1)
- GOT2 (glutamic-oxaloacetic transaminase 2)
- MKLN1 (muskelin 1)
- ZNF660 (zinc finger protein 660)
- ODAD4 (outer dynein arm docking complex subunit 4)
- MMP15 (matrix metallopeptidase 15)
- H2BC21 (H2B clustered histone 21)
- ODAD1 (outer dynein arm docking complex subunit 1)
- LTV1 (LTV1 ribosome biogenesis factor)
- MUTYH (mutY DNA glycosylase)
- INO80C (INO80 complex subunit C)
- BATF2 (basic leucine zipper ATF-like transcription factor 2)
- LMNTD2 (lamin tail domain containing 2)
- THY1 (Thy-1 cell surface antigen)
- NDUFAF7 (NADH:ubiquinone oxidoreductase complex assembly factor 7)
- ZBTB12 (zinc finger and BTB domain containing 12)
- PRDM1 (PR/SET domain 1)
- SUMF1 (sulfatase modifying factor 1)
- RXFP1 (relaxin family peptide receptor 1)
- ABCB8 (ATP binding cassette subfamily B member 8)
- OR6A2 (olfactory receptor family 6 subfamily A member 2)
- SLC43A2 (solute carrier family 43 member 2)
- PALB2 (partner and localizer of BRCA2)
- TTPAL (alpha tocopherol transfer protein like)
- CCDC122 (coiled-coil domain containing 122)
- NDRG2 (NDRG family member 2)
- DOCK6 (dedicator of cytokinesis 6)
- ENTREP1 (endosomal transmembrane epsin interactor 1)
- JAK1 (Janus kinase 1)
- NFYB (nuclear transcription factor Y subunit beta)
- RASSF4 (Ras association domain family member 4)
- SCRN3 (secernin 3)
- CMC1 (C-X9-C motif containing 1)
- TACR3 (tachykinin receptor 3)
- HTRA3 (HtrA serine peptidase 3)
- SSBP1 (single stranded DNA binding protein 1)
- GTF2A1 (general transcription factor IIA subunit 1)
- ATP5PB (ATP synthase peripheral stalk-membrane subunit b)
- MANEA (mannosidase endo-alpha)
- APBB1 (amyloid beta precursor protein binding family B member 1)
- BNIP1 (BCL2 interacting protein 1)
- SORBS2 (sorbin and SH3 domain containing 2)
- DNAJA3 (DnaJ heat shock protein family (Hsp40) member A3)
- FCF1 (FCF1 rRNA-processing protein)
- ZRANB3 (zinc finger RANBP2-type containing 3)
- DRC2 (dynein regulatory complex subunit 2)
- AMER1 (APC membrane recruitment protein 1)
- NIPA1 (NIPA magnesium transporter 1)
- MCOLN2 (mucolipin TRP cation channel 2)
- RP9 (RP9 pre-mRNA splicing factor)

Gene set: TINF2
TERF1 (TRF1)-interacting nuclear factor 2. This gene encodes one of the proteins of the shelterin, or telosome, complex which protects telomeres by allowing the cell to distinguish between telomeres and regions of DNA damage. The protein encoded by this gene is a critical part of shelterin; it interacts with the three DNA-binding proteins of the shelterin complex, and it is important for assembly of the complex. Mutations in this gene cause dyskeratosis congenita (DKC), an inherited bone marrow failure syndrome. [provided by RefSeq, Mar 2010] (NCBI Entrez Gene Database, 26277)
